Gene set: HSPB1
Organism: Homo sapiens
Source: Harmonizome dataset CM4AI KOLF21J CRISPRi Gene Perturbation Atlas
Set type: gene perturbation
Association: gene-gene perturbation associations by differential expression of gene A following perturbation of gene B
Measurement: gene expression by RNA-seq
heat shock 27kDa protein 1. The protein encoded by this gene is induced by environmental stress and developmental changes. The encoded protein is involved in stress resistance and actin organization and translocates from the cytoplasm to the nucleus upon stress induction. Defects in this gene are a cause of Charcot-Marie-Tooth disease type 2F (CMT2F) and distal hereditary motor neuropathy (dHMN). [provided by RefSeq, Oct 2008] (NCBI Entrez Gene Database, 3315)

Increased expression (227):
APOB SOSTDC1 DUXB LRRC74B PON1 KLHL1 TOPAZ1 GATA4 LAMP5 DDN HSPA1L GDF7 PCDHGA4 HUS1B PTCRA SPATS1 LCN12 CLEC20A GJB6 C17orf113 MYADML2 JAML CYP26C1 PTGS1 RXFP2
SLC6A19 RHOXF2B TMEM176B PGAM4 SLC6A4 TXNDC8 SLC5A7 OR10V1 IL22RA1 SCGN SCG5 CRB1 ADGB MYPN OCSTAMP C8orf74 TCP11 GNRH2 MPO LGALS4 CPLX3 TMEM217 OR2AJ1 OR5AR1 MILR1
GPR151 PCDHGB3 TMEM191B CDKN2B MUC5B LILRB3 GPR21 LUZP4 KRABD1 RD3 TBC1D3L PROX2 ADRB3 MIOX ZNF705A CSAG2 SYT15 GIPC3 SLC7A13 TLE7 CSNK2A2IP CIBAR2 LY6L CFAP107 GARIN6
TEX55 CCDC198 CPHXL2 MS4A5 CCDC42 PRG4 CDX2 PCDHA7 FOXD1 RAB44 HHEX FPR2 ACR HLF TEX101 DSG1 HPR LRRC72 PLEK2 SAA4 MYOC ZAN TLR8 TLR6 OR52D1
FAM90A26 ACY3 GCNT3 DQX1 EHF CST4 LCT GNA15 LRRC46 RPA4 DMRTB1 PRSS57 DMTN AGR2 FAM25C PSORS1C1 USP17L7 WFDC10A GCM2 CD80 ADGRA1 KCNS2 C1orf185 OPALIN GAS2L2
GPR150 MOBP LHX5 SYNGR4 SLC17A8 ARL13A GALNTL5 P2RX6 COMP LMOD2 KAZALD1 KLF2 CXCR6 DPRX TEX35 PADI1 OR56A5 SLC10A5 IL33 IL23R GRM8 AREG DBH DCAF4L1 KRTAP12-1
TDO2 C5orf46 KCNK15 ANXA1 NMUR2 RTP4 ABCA4 NKPD1 CD151 MTERF2 LOC390937 ADGRD1 GPSM3 CEP95 BCL7B GNPAT ZNF23 ZNF816 DENND4C DNAJC27 TNIP1 FMR1 RFX7 TAX1BP3 DBNDD2
COL4A3 CEND1 TMX2 MEIOB UBXN1 PSPC1 RELB USP54 NCAPH2 NADK2 DUSP8 BCAP31 RGPD3 PPP1R15A ENTREP2 TNFRSF11A ZC3H8 NIPSNAP1 IQANK1 PLPP1 CTU2 NOL8 PRSS8 AQP11 JAK2
CFAP69 NDUFA5 NCK1 ABCA2 ARPIN FBXO10 TNRC6C PPP1R1C CTCFL NUP54 RBM15 FBXW4 RBL2 SALL4 BMS1 DEXI MAP4 UROS ACTR3B FYTTD1 PYY APBB1IP TMEM238L KCNK2 VSTM2A
HMGCLL1 CXCL14

Decreased expression (119):
- LIPH (lipase H)
- HSPB1 (heat shock protein family B (small) member 1)
- GSTT2 (glutathione S-transferase theta 2 (gene/pseudogene))
- BSND (barttin CLCNK type accessory subunit beta)
- TBC1D28 (TBC1 domain family member 28)
- SMIM22 (small integral membrane protein 22)
- PHOSPHO1 (phosphoethanolamine/phosphocholine phosphatase 1)
- IGFBP7 (insulin like growth factor binding protein 7)
- SPDYE6 (speedy/RINGO cell cycle regulator family member E6)
- KLF1 (KLF transcription factor 1)
- TAS2R46 (taste 2 receptor member 46)
- TRAF3IP3 (TRAF3 interacting protein 3)
- CLNK (cytokine dependent hematopoietic cell linker)
- CHRNA10 (cholinergic receptor nicotinic alpha 10 subunit)
- ASMT (acetylserotonin O-methyltransferase)
- GRM3 (glutamate metabotropic receptor 3)
- MYOM2 (myomesin 2)
- RHOJ (ras homolog family member J)
- TM4SF20 (transmembrane 4 L six family member 20)
- PSD2 (pleckstrin and Sec7 domain containing 2)
- COL8A2 (collagen type VIII alpha 2 chain)
- GGN (gametogenetin)
- JSRP1 (junctional sarcoplasmic reticulum protein 1)
- SRP54 (signal recognition particle 54)
- PIRT (phosphoinositide interacting regulator of transient receptor potential channels)
- CATIP (ciliogenesis associated TTC17 interacting protein)
- TMPRSS4 (transmembrane serine protease 4)
- LMNTD1 (lamin tail domain containing 1)
- OR2T8 (olfactory receptor family 2 subfamily T member 8)
- ZFHX3 (zinc finger homeobox 3)
- FAIM2 (Fas apoptotic inhibitory molecule 2)
- CATSPERZ (catsper channel auxiliary subunit zeta)
- INSYN1 (inhibitory synaptic factor 1)
- SDR16C5 (short chain dehydrogenase/reductase family 16C member 5)
- CFP (complement factor properdin)
- ARG1 (arginase 1)
- MRPS12 (mitochondrial ribosomal protein S12)
- LRRC28 (leucine rich repeat containing 28)
- RNASET2 (ribonuclease T2)
- NELFCD (negative elongation factor complex member C/D)
- ADAMTS9 (ADAM metallopeptidase with thrombospondin type 1 motif 9)
- ZC3H11A (zinc finger CCCH-type containing 11A)
- ADGRE5 (adhesion G protein-coupled receptor E5)
- RUNX1 (RUNX family transcription factor 1)
- CLU (clusterin)
- BMPR1B (bone morphogenetic protein receptor type 1B)
- JAGN1 (jagunal vesicle mediated transporter 1)
- RNF212 (ring finger protein 212)
- NARF (nuclear prelamin A recognition factor)
- FBXL4 (F-box and leucine rich repeat protein 4)
- IFT70B (intraflagellar transport 70B)
- TAF1C (TATA-box binding protein associated factor, RNA polymerase I subunit C)
- SCML1 (Scm polycomb group protein like 1)
- B9D1 (B9 domain containing 1)
- TNFAIP3 (TNF alpha induced protein 3)
- ESR1 (estrogen receptor 1)
- PMM2 (phosphomannomutase 2)
- KEL (Kell metallo-endopeptidase (Kell blood group))
- TMC3 (transmembrane channel like 3)
- SYPL1 (synaptophysin like 1)
- CLDN11 (claudin 11)
- AKT1S1 (AKT1 substrate 1)
- MRPL36 (mitochondrial ribosomal protein L36)
- C10orf143 (chromosome 10 open reading frame 143)
- BCL9L (BCL9 like)
- RELT (RELT TNF receptor)
- SP6 (Sp6 transcription factor)
- RASGRP3 (RAS guanyl releasing protein 3)
- ARHGEF38 (Rho guanine nucleotide exchange factor 38)
- TP53BP1 (tumor protein p53 binding protein 1)
- RPS24 (ribosomal protein S24)
- HERC3 (HECT and RLD domain containing E3 ubiquitin protein ligase 3)
- AHRR (aryl hydrocarbon receptor repressor)
- PLEKHH1 (pleckstrin homology, MyTH4 and FERM domain containing H1)
- PER2 (period circadian regulator 2)
- CDC34 (cell division cycle 34, ubiquitin conjugating enzyme)
- TMEM14C (transmembrane protein 14C)
- GRK7 (G protein-coupled receptor kinase 7)
- ASB1 (ankyrin repeat and SOCS box containing 1)
- FREM1 (FRAS1 related extracellular matrix 1)
- COX6A1 (cytochrome c oxidase subunit 6A1)
- DENND1C (DENN domain containing 1C)
- LRRTM2 (leucine rich repeat transmembrane neuronal 2)
- PPIF (peptidylprolyl isomerase F)
- HIGD1A (HIG1 hypoxia inducible domain family member 1A)
- F8 (coagulation factor VIII)
- ZBTB33 (zinc finger and BTB domain containing 33)
- ZNF425 (zinc finger protein 425)
- RER1 (retention in endoplasmic reticulum sorting receptor 1)
- MTMR9 (myotubularin related protein 9)
- MELTF (melanotransferrin)
- DUSP10 (dual specificity phosphatase 10)
- CYGB (cytoglobin)
- CDK10 (cyclin dependent kinase 10)
- SH2D3A (SH2 domain containing 3A)
- ZNF234 (zinc finger protein 234)
- DNAJB9 (DnaJ heat shock protein family (Hsp40) member B9)
- TSPAN5 (tetraspanin 5)
- ZNF609 (zinc finger protein 609)
- NPB (neuropeptide B)
- PPP4R3B (protein phosphatase 4 regulatory subunit 3B)
- NEMF (nuclear export mediator factor)
- NDC80 (NDC80 kinetochore complex component)
- CLCN6 (Cl-/H+ antiporter 6)
- ZNF711 (ZFX family zinc finger ZNF711)
- MYCBP (MYC binding protein)
- SESN2 (sestrin 2)
- CNFN (cornifelin)
- SURF1 (SURF1 cytochrome c oxidase assembly factor)
- INPP4B (inositol polyphosphate-4-phosphatase type II B)
- NUDC (nuclear distribution C, dynein complex regulator)
- COMMD10 (COMM domain containing 10)
- TAF3 (TATA-box binding protein associated factor 3)
- HRK (harakiri, BCL2 interacting protein)
- ANKRD10 (ankyrin repeat domain 10)
- ANKRD9 (ankyrin repeat domain 9)
- MINK1 (misshapen like kinase 1)
- VAMP8 (vesicle associated membrane protein 8)
- C1orf50 (chromosome 1 open reading frame 50)
